Organism: Homo sapiens
Source: Harmonizome dataset CMAP Signatures of Differentially Expressed Genes for Small Molecules
Set type: small molecule perturbation
Association: gene-small molecule associations by differential expression of gene following small molecule perturbation
Measurement: gene expression by microarray

Increased expression (97):
- ADRA2C (adrenoceptor alpha 2C)
- AIF1 (allograft inflammatory factor 1)
- AKAP8L (A-kinase anchoring protein 8 like)
- AKT3 (AKT serine/threonine kinase 3)
- ANKRD6 (ankyrin repeat domain 6)
- APOB (apolipoprotein B)
- ARHGAP26 (Rho GTPase activating protein 26)
- ASAP1-IT1 (ASAP1 intronic transcript 1)
- ASTN2 (astrotactin 2)
- BAZ2B (bromodomain adjacent to zinc finger domain 2B)
- BLK (BLK proto-oncogene, Src family tyrosine kinase)
- BRD7P3 (bromodomain containing 7 pseudogene 3)
- BTN3A1 (butyrophilin subfamily 3 member A1)
- BTNL2 (butyrophilin like 2)
- CARTPT (CART prepropeptide)
- CASR (calcium sensing receptor)
- CCDC85C (coiled-coil domain containing 85C)
- CD58 (CD58 molecule)
- CDK3 (cyclin dependent kinase 3)
- CHRNA3 (cholinergic receptor nicotinic alpha 3 subunit)
- CLMN (calmin)
- CX3CR1 (C-X3-C motif chemokine receptor 1)
- CYSLTR1 (cysteinyl leukotriene receptor 1)
- DKKL1 (dickkopf like acrosomal protein 1)
- EDNRA (endothelin receptor type A)
- EPB41L4B (erythrocyte membrane protein band 4.1 like 4B)
- ETV1 (ETS variant transcription factor 1)
- FAM163A (family with sequence similarity 163 member A)
- FGB (fibrinogen beta chain)
- FGF18 (fibroblast growth factor 18)
- FGFR1 (fibroblast growth factor receptor 1)
- FRS2 (fibroblast growth factor receptor substrate 2)
- GADD45GIP1 (GADD45G interacting protein 1)
- GALNT3 (polypeptide N-acetylgalactosaminyltransferase 3)
- GFI1 (growth factor independent 1 transcriptional repressor)
- GIMAP6 (GTPase, IMAP family member 6)
- GNAS (GNAS complex locus)
- GPSM3 (G protein signaling modulator 3)
- GZMK (granzyme K)
- HCRTR2 (hypocretin receptor 2)
- HOXC4 (homeobox C4)
- IL2 (interleukin 2)
- ITPR3 (inositol 1,4,5-trisphosphate receptor type 3)
- KCNH6 (potassium voltage-gated channel subfamily H member 6)
- LECT2 (leukocyte cell derived chemotaxin 2)
- LINC00472 (long independently transcribed non-coding RNA 472)
- LMO4 (LIM domain only 4)
- LOC399491
- LOXL3 (lysyl oxidase like 3)
- LPCAT4 (lysophosphatidylcholine acyltransferase 4)
- LTC4S (leukotriene C4 synthase)
- MMP9 (matrix metallopeptidase 9)
- MORN1 (MORN repeat containing 1)
- NPAS3 (neuronal PAS domain protein 3)
- PARP8 (poly(ADP-ribose) polymerase family member 8)
- PDE10A (phosphodiesterase 10A)
- PDE4DIP (phosphodiesterase 4D interacting protein)
- PDGFB (platelet derived growth factor subunit B)
- PICALM (phosphatidylinositol binding clathrin assembly protein)
- PIK3CB (phosphatidylinositol-4,5-bisphosphate 3-kinase catalytic subunit beta)
- PIP5K1A (phosphatidylinositol-4-phosphate 5-kinase type 1 alpha)
- PLD1 (phospholipase D1)
- PRDX2 (peroxiredoxin 2)
- PSG9 (pregnancy specific beta-1-glycoprotein 9)
- RABGAP1 (RAB GTPase activating protein 1)
- RETREG1 (reticulophagy regulator 1)
- RNF122 (ring finger protein 122)
- RPL23AP32 (ribosomal protein L23a pseudogene 32)
- RPS6KB1 (ribosomal protein S6 kinase B1)
- RSPH14 (radial spoke head 14 homolog)
- SCGB2A1 (secretoglobin family 2A member 1)
- SCN10A (sodium voltage-gated channel alpha subunit 10)
- SGCD (sarcoglycan delta)
- SLFN12 (schlafen family member 12)
- SNCG (synuclein gamma)
- SNRK (SNF related kinase)
- SPI1 (Spi-1 proto-oncogene)
- STRN3 (striatin 3)
- SUGP1 (SURP and G-patch domain containing 1)
- SYCP2 (synaptonemal complex protein 2)
- TAOK1 (TAO kinase 1)
- TMEM259 (transmembrane protein 259)
- TMEM59L (transmembrane protein 59 like)
- TMPRSS15 (transmembrane serine protease 15)
- TNFSF4 (TNF superfamily member 4)
- TRIL (TLR4 interactor with leucine rich repeats)
- TRPC1 (transient receptor potential cation channel subfamily C member 1)
- TRPC3 (transient receptor potential cation channel subfamily C member 3)
- TRPC7 (transient receptor potential cation channel subfamily C member 7)
- TYMS (thymidylate synthetase)
- UBE3A (ubiquitin protein ligase E3A)
- VDR (vitamin D receptor)
- VPS13A (vacuolar protein sorting 13 homolog A)
- VPS37A (VPS37A subunit of ESCRT-I)
- VTCN1 (V-set domain containing T cell activation inhibitor 1)
- ZBTB22 (zinc finger and BTB domain containing 22)
- ZNF771 (zinc finger protein 771)

Decreased expression (97):
- AARSD1 (alanyl-tRNA synthetase domain containing 1)
- ABCA3 (ATP binding cassette subfamily A member 3)
- ACADSB (acyl-CoA dehydrogenase short/branched chain)
- ADAM15 (ADAM metallopeptidase domain 15)
- AKR1B1 (aldo-keto reductase family 1 member B)
- AKR7A3 (aldo-keto reductase family 7 member A3)
- AKT1 (AKT serine/threonine kinase 1)
- ANKFY1 (ankyrin repeat and FYVE domain containing 1)
- ASCC2 (activating signal cointegrator 1 complex subunit 2)
- ATP7B (ATPase copper transporting beta)
- CA9 (carbonic anhydrase 9)
- CAND2 (cullin associated and neddylation dissociated 2 (putative))
- CCDC69 (coiled-coil domain containing 69)
- CEP112 (centrosomal protein 112)
- CGA (glycoprotein hormones, alpha polypeptide)
- CGREF1 (cell growth regulator with EF-hand domain 1)
- CLIP4 (CAP-Gly domain containing linker protein family member 4)
- DHRS11 (dehydrogenase/reductase 11)
- DPY19L2P2 (DPY19L2 pseudogene 2)
- EDEM2 (ER degradation enhancing alpha-mannosidase like protein 2)
- ERF (ETS2 repressor factor)
- ETNK2 (ethanolamine kinase 2)
- FADS2 (fatty acid desaturase 2)
- FANCE (FA complementation group E)
- FCGRT (Fc gamma receptor and transporter)
- FNTB (farnesyltransferase, CAAX box, subunit beta)
- FURIN (furin, paired basic amino acid cleaving enzyme)
- FZD8 (frizzled class receptor 8)
- GCC1 (GRIP and coiled-coil domain containing 1)
- GLS2 (glutaminase 2)
- GMIP (GEM interacting protein)
- GTF2I (general transcription factor IIi)
- HSPA2 (heat shock protein family A (Hsp70) member 2)
- HYAL3 (hyaluronidase 3)
- IL17RA (interleukin 17 receptor A)
- INF2 (inverted formin 2)
- IRF1 (interferon regulatory factor 1)
- KDM8 (lysine demethylase 8 (putative))
- KIAA0513 (KIAA0513)
- LIME1 (Lck interacting transmembrane adaptor 1)
- LY6D (lymphocyte antigen 6 family member D)
- MAP7D1 (MAP7 domain containing 1)
- METTL25B (methyltransferase like 25B)
- MFSD12 (major facilitator superfamily domain containing 12)
- MOCS3 (molybdenum cofactor synthesis 3)
- MOGS (mannosyl-oligosaccharide glucosidase)
- MX1 (MX dynamin like GTPase 1)
- NDRG4 (NDRG family member 4)
- NSD1 (nuclear receptor binding SET domain protein 1)
- OR7E47P (olfactory receptor family 7 subfamily E member 47 pseudogene)
- OTUB2 (OTU deubiquitinase, ubiquitin aldehyde binding 2)
- PACSIN3 (protein kinase C and casein kinase substrate in neurons 3)
- PAK6 (p21 (RAC1) activated kinase 6)
- PARP16 (poly(ADP-ribose) polymerase family member 16)
- PCSK7 (proprotein convertase subtilisin/kexin type 7)
- PDE6C (phosphodiesterase 6C)
- PES1 (pescadillo ribosomal biogenesis factor 1)
- PGAP6 (post-GPI attachment to proteins 6)
- PID1 (phosphotyrosine interaction domain containing 1)
- PLD3 (phospholipase D family member 3)
- PLEKHB1 (pleckstrin homology domain containing B1)
- POLA2 (DNA polymerase alpha 2, accessory subunit)
- POR (cytochrome p450 oxidoreductase)
- PPP4R3B (protein phosphatase 4 regulatory subunit 3B)
- PRAME (PRAME nuclear receptor transcriptional regulator)
- PRSS16 (serine protease 16)
- PSKH1 (protein serine kinase H1)
- PTK7 (protein tyrosine kinase 7 (inactive))
- RAB17 (RAB17, member RAS oncogene family)
- RANBP17 (RAN binding protein 17)
- RNF146 (ring finger protein 146)
- RNF25 (ring finger protein 25)
- RPRD2 (regulation of nuclear pre-mRNA domain containing 2)
- SAMD9 (sterile alpha motif domain containing 9)
- SAYSD1 (SAYSVFN motif domain containing 1)
- SCAI (suppressor of cancer cell invasion)
- SIX1 (SIX homeobox 1)
- SLC1A5 (solute carrier family 1 member 5)
- SMG9 (SMG9 nonsense mediated mRNA decay factor)
- SNAPC2 (small nuclear RNA activating complex polypeptide 2)
- SNTA1 (syntrophin alpha 1)
- SPIDR (scaffold protein involved in DNA repair)
- SSBP3 (single stranded DNA binding protein 3)
- STK16 (serine/threonine kinase 16)
- THBS3 (thrombospondin 3)
- TM7SF2 (transmembrane 7 superfamily member 2)
- TMEM242 (transmembrane protein 242)
- TMEM53 (transmembrane protein 53)
- TUBA3C (tubulin alpha 3c)
- UBAC1 (UBA domain containing 1)
- XRCC3 (X-ray repair cross complementing 3)
- YY2 (YY2 transcription factor)
- ZNF227 (zinc finger protein 227)
- ZNF230 (zinc finger protein 230)
- ZNF254 (zinc finger protein 254)
- ZNF276 (zinc finger protein 276)
- ZNF816 (zinc finger protein 816)

Gene set: naringin-4605
